Organism: Homo sapiens
Source: Harmonizome dataset NIBR DRUG-seq U2OS MoA Box Gene Expression Profiles
Set type: drug perturbation
Association: gene-drug perturbation associations by differential expression of gene following drug perturbation
Measurement: gene expression by RNA-seq

Increased expression (1):
PPDPF

Gene set: CC-15-HU70_1uM
Dose=1uM, {3-(3-Bromo-phenyl)-2-[(furan-2-carbonyl)-amino]-acryloylamino}-acetic acid, ADAM12 gene inhibitor targeting ADAM12 (Novartis, 2270052)
Link: https://pubchem.ncbi.nlm.nih.gov/compound/2270052
